Gene set: CPC006 NCIH508 6H-gant 58-10.0
Species: Homo sapiens
Database: Enrichr library LINCS L1000 Chem Pert
Set type: genes differentially expressed after treatment with a drug or compound
Resource: https://clue.io/

Up-regulated or higher (75):
HUS1 ATP6V0A1 ZNF821 HAVCR1 MLNR KCNK5 IL22RA1 LMO4 PIGF TOX4 OAZ2 PPFIBP2 ITGB2 ZKSCAN4 C1orf56 HTR3A SEC63 SYTL2 COLQ PRKG1 DECR2 APBB2 ACSF2 NOL7 WFDC8
FOXM1 PMPCB HSPG2 FGA RNASEH2A EIF4E ADCK2 ZNF862 MAP3K12 PRMT2 ARHGEF10 RENBP DTNA ME2 LY75 P2RY2 L1CAM BRAP KDM4A DCAF11 BIN3 IDUA PTPRB PDE4DIP YRDC
IGHM NOX4 KIF22 ZNF83 KLHL35 TMEM144 SMYD3 ZNF232 CLEC16A AKTIP ARHGAP28 LZTS1 TERF1 ADCYAP1R1 AIMP1 TCF12 ANK1 MMP1 PTBP2 COL4A3 ARHGAP19 ULK2 PPIA ACKR4 ADD3

Down-regulated or lower (117):
- ABCA5 (ATP binding cassette subfamily A member 5)
- ABCC6 (ATP binding cassette subfamily C member 6)
- ABCF3 (ATP binding cassette subfamily F member 3)
- ABHD3 (abhydrolase domain containing 3, phospholipase)
- ACAT1 (acetyl-CoA acetyltransferase 1)
- ACAT2 (acetyl-CoA acetyltransferase 2)
- ACTA2 (actin alpha 2, smooth muscle)
- ADAMTS9 (ADAM metallopeptidase with thrombospondin type 1 motif 9)
- ADM (adrenomedullin)
- ADRB3 (adrenoceptor beta 3)
- AGPAT1 (1-acylglycerol-3-phosphate O-acyltransferase 1)
- AKR1C1 (aldo-keto reductase family 1 member C1)
- ALOX5AP (arachidonate 5-lipoxygenase activating protein)
- AMIGO2 (adhesion molecule with Ig like domain 2)
- AMPH (amphiphysin)
- ANXA11 (annexin A11)
- AOX1 (aldehyde oxidase 1)
- AP1M2 (adaptor related protein complex 1 subunit mu 2)
- ARID3B (AT-rich interaction domain 3B)
- ARID4B (AT-rich interaction domain 4B)
- ASB4 (ankyrin repeat and SOCS box containing 4)
- ASPM (assembly factor for spindle microtubules)
- ASRGL1 (asparaginase and isoaspartyl peptidase 1)
- ATG9A (autophagy related 9A)
- ATP2C1 (ATPase secretory pathway Ca2+ transporting 1)
- B4GALT1 (beta-1,4-galactosyltransferase 1)
- BACE2 (beta-secretase 2)
- BMP7 (bone morphogenetic protein 7)
- C2 (complement C2)
- C2CD2 (C2 calcium dependent domain containing 2)
- C6orf47 (chromosome 6 open reading frame 47)
- CACNB1 (calcium voltage-gated channel auxiliary subunit beta 1)
- CACTIN (cactin, spliceosome C complex subunit)
- CADM4 (cell adhesion molecule 4)
- CALCRL (calcitonin receptor like receptor)
- CASP3 (caspase 3)
- CASP7 (caspase 7)
- CAV1 (caveolin 1)
- CCDC106 (coiled-coil domain containing 106)
- CCHCR1 (coiled-coil alpha-helical rod protein 1)
- CCL18 (C-C motif chemokine ligand 18)
- CCL5 (C-C motif chemokine ligand 5)
- CD209 (CD209 molecule)
- CD33 (CD33 molecule)
- CD59 (CD59 molecule (CD59 blood group))
- CDC42BPA (CDC42 binding protein kinase alpha)
- CDHR1 (cadherin related family member 1)
- CDK18 (cyclin dependent kinase 18)
- CEP83 (centrosomal protein 83)
- CERS4 (ceramide synthase 4)
- COASY (Coenzyme A synthase)
- COG7 (component of oligomeric golgi complex 7)
- COL4A1 (collagen type IV alpha 1 chain)
- COL8A2 (collagen type VIII alpha 2 chain)
- COPS8 (COP9 signalosome subunit 8)
- CREB3L1 (cAMP responsive element binding protein 3 like 1)
- CRLF2 (cytokine receptor like factor 2)
- CROCC (ciliary rootlet coiled-coil, rootletin)
- CTNNA1 (catenin alpha 1)
- CYB5B (cytochrome b5 type B)
- DDT (D-dopachrome tautomerase)
- DLEC1 (DLEC1 cilia and flagella associated protein)
- DOCK6 (dedicator of cytokinesis 6)
- EHMT1 (euchromatic histone lysine methyltransferase 1)
- EIF1AX (eukaryotic translation initiation factor 1A X-linked)
- EPHB3 (EPH receptor B3)
- ESR1 (estrogen receptor 1)
- ETS2 (ETS proto-oncogene 2, transcription factor)
- EXTL1 (exostosin like glycosyltransferase 1)
- FBXW10B (F-box and WD repeat domain containing 10B)
- FCAR (Fc alpha receptor)
- FOS (Fos proto-oncogene, AP-1 transcription factor subunit)
- FRY (FRY microtubule binding protein)
- FXYD5 (FXYD domain containing ion transport regulator 5)
- GATA3 (GATA binding protein 3)
- GOSR2 (golgi SNAP receptor complex member 2)
- GSTZ1 (glutathione S-transferase zeta 1)
- GYG2 (glycogenin 2)
- GZMA (granzyme A)
- HADHB (hydroxyacyl-CoA dehydrogenase trifunctional multienzyme complex subunit beta)
- HDC (histidine decarboxylase)
- HIKESHI (heat shock protein nuclear import factor hikeshi)
- HLF (HLF transcription factor, PAR bZIP family member)
- HLTF (helicase like transcription factor)
- HMGCR (3-hydroxy-3-methylglutaryl-CoA reductase)
- HNRNPH2 (heterogeneous nuclear ribonucleoprotein H2)
- HSPA1A (heat shock protein family A (Hsp70) member 1A)
- IFNA2 (interferon alpha 2)
- IL1B (interleukin 1 beta)
- INPP1 (inositol polyphosphate-1-phosphatase)
- JADE2 (jade family PHD finger 2)
- KHDC4 (KH domain containing 4, pre-mRNA splicing factor)
- KRT5 (keratin 5)
- LAMA3 (laminin subunit alpha 3)
- LSR (lipolysis stimulated lipoprotein receptor)
- MAPKAPK5 (MAPK activated protein kinase 5)
- METRN (meteorin, glial cell differentiation regulator)
- MNAT1 (MNAT1 component of CDK activating kinase)
- MRPS2 (mitochondrial ribosomal protein S2)
- NFE2L2 (NFE2 like bZIP transcription factor 2)
- NPRL2 (NPR2 like, GATOR1 complex subunit)
- OPLAH (5-oxoprolinase, ATP-hydrolysing)
- OXA1L (OXA1L mitochondrial inner membrane insertase)
- PAK6 (p21 (RAC1) activated kinase 6)
- PIN1 (peptidylprolyl cis/trans isomerase, NIMA-interacting 1)
- PSME2 (proteasome activator subunit 2)
- RAI14 (retinoic acid induced 14)
- RAP1GAP (RAP1 GTPase activating protein)
- RBM15B (RNA binding motif protein 15B)
- RBM6 (RNA binding motif protein 6)
- REX1BD (required for excision 1-B domain containing)
- RSRP1 (arginine and serine rich protein 1)
- RXYLT1 (ribitol xylosyltransferase 1)
- STMN1 (stathmin 1)
- TPD52L2 (TPD52 like 2)
- UFM1 (ubiquitin fold modifier 1)
- ZNF586 (zinc finger protein 586)
